Organism: Homo sapiens
Source: Enrichr library LINCS L1000 Chem Pert
Set type: genes differentially expressed after treatment with a drug or compound
Resource: https://clue.io/

Up-regulated or higher (36):
KLHDC10, PRUNE2, TMEM176A, KDM3A, PNMA2, ZNF423, ASCL1, NEFL, VCAM1, TSPAN13, HEY1, ABHD4, LYPD1, OPN3, TSC22D3, GALNT6, CXCR4, PNKP, PEG10, MLF1, SCGB2A2, NRCAM, RGL2, UCHL1, PECAM1,
CHST15, VWF, LRIG1, SLC4A4, SCG2, TMEM176B, POLG2, PLA2G15, KIF14, AGR2, SCG5

Down-regulated or lower (49):
- HPGD (15-hydroxyprostaglandin dehydrogenase)
- EREG (epiregulin)
- FGFR2 (fibroblast growth factor receptor 2)
- MIR22HG (MIR22 host gene)
- EIF1AX (eukaryotic translation initiation factor 1A X-linked)
- PHLDA2 (pleckstrin homology like domain family A member 2)
- FAP (fibroblast activation protein alpha)
- TIGAR (TP53 induced glycolysis regulatory phosphatase)
- TRIM2 (tripartite motif containing 2)
- RGS13 (regulator of G protein signaling 13)
- THBS1 (thrombospondin 1)
- HLA-DQB1 (major histocompatibility complex, class II, DQ beta 1)
- IER3 (immediate early response 3)
- SNAI2 (snail family transcriptional repressor 2)
- DUSP4 (dual specificity phosphatase 4)
- KRT23 (keratin 23)
- TXNDC9 (thioredoxin domain containing 9)
- AREG (amphiregulin)
- TENT5A (terminal nucleotidyltransferase 5A)
- PHLDA1 (pleckstrin homology like domain family A member 1)
- GTPBP8 (GTP binding protein 8)
- MEF2C (myocyte enhancer factor 2C)
- CRYAB (crystallin alpha B)
- KRT15 (keratin 15)
- KRT81 (keratin 81)
- RELB (RELB proto-oncogene, NF-kB subunit)
- KRT17 (keratin 17)
- NR4A2 (nuclear receptor subfamily 4 group A member 2)
- LYZ (lysozyme)
- RND3 (Rho family GTPase 3)
- JADE2 (jade family PHD finger 2)
- PSMB8 (proteasome 20S subunit beta 8)
- TIPARP (TCDD inducible poly(ADP-ribose) polymerase)
- EPHA2 (EPH receptor A2)
- CEACAM6 (CEA cell adhesion molecule 6)
- CCL2 (C-C motif chemokine ligand 2)
- MPO (myeloperoxidase)
- FOS (Fos proto-oncogene, AP-1 transcription factor subunit)
- KRT6B (keratin 6B)
- MYC (MYC proto-oncogene, bHLH transcription factor)
- SFRP1 (secreted frizzled related protein 1)
- MT1E (metallothionein 1E)
- DCN (decorin)
- RRS1 (regulator of ribosome synthesis 1)
- CCN1 (cellular communication network factor 1)
- HLA-DQA1 (major histocompatibility complex, class II, DQ alpha 1)
- CXCL13 (C-X-C motif chemokine ligand 13)
- FAS (Fas cell surface death receptor)
- ANPEP (alanyl aminopeptidase, membrane)

Gene list: LJP005 SKBR3 3H-CP-724714-10
